Organism: Homo sapiens
Source: Enrichr library Diabetes Perturbations GEO 2022
Set type: genes differentially expressed in disease samples or models against controls
Resource: https://appyters.maayanlab.cloud/#/Gene_Expression_T2D_Signatures

Up-regulated or higher (31):
CGB1, CT45A1, F8A3, FAM25G, HNRNPCL4, KIR2DL5B, KRTAP20-2, KRTAP4-3, KRTAP9-8, LEFTY1, MBD3L2, NPIPB8, OR2A42, OR2B3, OR5M8, OR6B3, POTEB2, PPAN-P2RY11, PRAMEF26, RANGRF, RBMY1E, RIMBP3B, RPS10-NUDT3, SBK2, SCGB3A1,
SLX1A, SMN2, TMED7-TICAM2, USP17L13, USP17L15, VCX

Down-regulated or lower (72):
C1QTNF5, ZACN, ENDOG, CDSN, USP17L1, NPIPB9, USP17L20, SPATA31A5, HBA2, USP17L4, HSD17B8, MYOD1, IFNA4, POTED, RUMY4, PPDPF, BORCS8-MEF2B, ST20-MTHFS, CDY1B, ACY3, CGB5, CFC1B, ZNF354B, GOLGA8T, SPDYE17,
PYURF, RAC3, MED31, BAGE5, ANGPTL6, KRTAP5-1, GH1, PDZD4, BMP8A, PPIAL4A, RBMY1A1, KRTAP2-2, KIR2DS2, CHMP6, ARC, USP17L5, PRAMEF25, SST, RNF103-CHMP3, EFNA3, SPDYE2, BARHL1, USP17L19, JUND, LCN9,
SPACA4, TBC1D3C, FAM151A, KISS1R, SLX1B, NOXO1, PYDC2, LCE1A, RNF208, CTAGE8, RBMY1D, NKX1-1, FOXD4L6, HMX2, FOXO3B, USP17L22, PRY, BCL2L2-PABPN1, C4A, DNAJC25-GNG10, NUTM2A, NME3

Gene list: GSE139932 Ctrl-vs-Cytokines Hs Islet
Study: GSE139932
